# halothane 3562 rat GSE6433 sample 3651

Organism: Rattus norvegicus
Source: Enrichr library Drug Perturbations from GEO
Set type: genes differentially expressed after treatment with a drug or compound
Resource: http://www.ncbi.nlm.nih.gov/geo/

Up-regulated or higher (348):
Acsl3, Adcy2, Adrb3, Akap11, Akr1a1, Aldoc, App, Arf5, Arhgef9, Atp1b1, Atp2a2, Atp2a3, Atp5f1c, Atp5f1e, Atp5pb, Atp5pd, Atp6v1a, Atp6v1d, Atp9b, Auh, B4galt6, Bag6, Basp1, Bloc1s2, Bnip3l,
Btg1, Bud31, Cabp1, Cacna2d1, Cadps, Cadps2, Calb1, Calm1, Calm2, Camk2b, Camkk1, Capns1, Cck, Cd81, Cdipt, Celsr2, Cfl1, Chgb, Chn1, Cipc, Ckb, Clcn3, Clta, Cltc, Clu,
Cnbp, Cnrip1, Cntnap1, Cox4i1, Cox5a, Cox5b, Cox6a1, Cox7a2, Cox7b, Coxfa4, Cplx1, Cryab, Cs, Csde1, Csn3, Csrp1, Cst3, Ctsb, Ctss, Ctxn1, Cx3cl1, Cxcl14, Cyc1, Cycs, Cyld-ps1,
Cyp2d4, Dars1, Ddt, Dhrs7b, Dnaja2, Dnm1, Dpp3, Dpysl4, Dtd1, Dynll1, Ech1, Eif4a2, Eif5b, Elavl4, Eloc, Fau, Fez1, Fkbp1a, G6pd, Gabarap, Gabra6, Gabrb1, Gabrd, Gabrg1, Gap43,
Gas7, Gde1, Gja4, Gls, Gnao1, Gnb1, Got1, Gria2, Grik5, Gsto1, Gucy1b1, H1f0, H2az1, Hadhb, Hax1, Higd1a, Higd2a, Hikeshi, Hmgcs2, Hnrnpu, Hpca, Hras, Hsd11b1, Hsp90aa1, Hsp90ab1,
Hspa8, Hspb6, Hspd1, Idh3g, Igf2r, Ina, Itm2b, Kcnc1, Klf9, Klhdc3, L1cam, Ldhb, Aatk, Rps24l7, Rpl19l4, Mup4l1, LOC362795, LOC499355, Mydgf, Ndufs6, Zfp106, Rpl32l3, Rpl23a-ps20, Lsamp, Map1lc3b,
Mapk8ip1, Mapk8ip2, Matr3, Mdh1, Mdh2, Mfsd6, Mpc1, Mrpl11, Mrpl3, Mt1a, Mt2, Mt3, Mycbp2, Myl9, Mylk2, Myt1l, Naca, Ncdn, Nckap1, Ndrg2, Ndrg3, Ndrg4, Ndufa3, Ndufa5, Ndufa8,
Ndufa9, Ndufab1, Ndufb11, Ndufb2, Ndufb4, Ndufb6, Ndufb9, Ndufc1, Ndufc2, Ndufs5, Ndufv2, Nedd4, Nell1, Nell2, Neurod1, Nfix, Nop58, Nos1ap, Npepps, Npy, Nrcam, Nrgn, Nrxn3, Nsg1, Ntsr2,
Oaz1, Paics, Pak1, Pcbp4, Pcna, Pcp4, Pdk2, Pfkm, Pgam1, Phb2, Pin1, Pip4p1, Pitpna, Pja2, Pkm, Plcb1, Pmpcb, Pomp, Ppp1cb, Ppp1cc, Ppp2r1a, Prkcb, Prnp, Prune2, Psat1,
Psma7, Psmb2, Psmb4, Psmb5, Psmd2, Ptgds, Ptov1, Pvalb, Rab10, Rab11b, Rab3a, Rabac1, Rabggtb, Rasgrf1, Rasgrp1, Rbbp7, Timm29, Rgs4, Rhob, Rnf4, Rpl10, Rpl10a, Rpl11, Rpl13a, Rpl17,
Rpl17-ps1, Rpl19, Rpl22, Rpl23, Rpl24, Rpl28, Rpl29, Rpl3, Rpl31, Rpl36, Rpl6, Rpl7a, Rpl8, Rpl9, Rplp2, Rps11, Rps14, Rps15a, Rps16, Rps17, Rps18, Rps21, Rps25, Rps26, Rps27a,
Rps3, Rps3a, Rps4x, Rps5, Rps6, Rps7, Rps8, Rtn1, S100b, Scg2, Scg3, Scn1a, Scn1b, Scn2a, Sdcbp, Sdha, Sec61b, Sec62, Serinc1, Slc12a5, Slc25a3, Slc25a4, Slc25a5, Slc25a51, Slc28a2,
Slc4a4, Slc6a1, Slc6a15, Snap25, Snn, Sod2, Sparc, Sparcl1, Spock2, Sptan1, Stmn1, Stx1b, Stxbp1, Sult1a1, Synj1, Syp, Tagln3, Tcf4, Tjp1, Tma7, Tmem59, Tnfrsf1a, Tomm20, Tpi1, Tprg1l,
Trappc1, Tsc22d1, Tspan17, Ttc3, Tuba1b, Tuba4a, Ubac2, Ubald1, Ubb, Ubc, Ube2d2, Uqcr11, Uqcrc2, Vamp2, Vamp3, Vmp1, Vps29, Vps4a, Vsnl1, Wsb2, Ywhab, Ywhah, Ywhaq

Down-regulated or lower (252):
Gpx1, Gjb1, Rpl26, Atp5f1a, Scd3, Atp5mc2, Mapkapk2, Vps45, Rpl18a, Gphn, Sgta, Rab6a, Atp6v1b2, Fblim1, Calm3, LOC100362110, Eef2, Kctd15, Cd59b, Eif2b2, Uchl1, Nr1h2, Slc2a3, Rpl15, HBA1,
Flot1, Qdpr, Ptms, Ptprs, Mfge8, Eno1, Atp6v0c, Slc6a9, Sod1, Ptn, Sqstm1, mt-Cytb, Snrk, Anapc5, Hmgb1-ps33, Rack1, Eef1a2, LOC100361879, Cstb, mt-Co1, Cyp21a1, Grk2, Nxf1, Dync1h1, Fis1,
Ppp2r2b, Cspg5, Cox4i2, Hadha, Abcd3, Fgfr1-ps1, Fn3k, Stk10, Camk2n1, Rps10, Acat2, Apod, Bcat1, Dync1i1, Cdc42bpb, Ugt8, mt-Nd4, Acot7, Hnrnpa3, Use1, Slc14a2, Rhbdl1, Slc13a2, Rps9, Slc3a1,
Tmed10, Gapdh, Rhoa, Tom1l2, Tspan3, Resp18, Ctbp1, Scg5, Gfap, Reep2, Csnk1g2, Nefm, Slx9, Ube2j2, Cox6b1, Tmem255b, Nedd8, Sdc4, LOC100366233, Gaa, Ctsd, Olr1469, Cpe, Rps29, Fdxr,
Cacna1b, Ddah1, Mrfap1, Fhip2a, Ttr, Ccng1, Slc27a1, Rnf112, Gnai2, Slc4a3, Atp6v1c1, Ptprj, Crip2, Csnk1d, Scd, Mep1a, Echs1, Mobp, Hmgcs1, Map1lc3a, RT1-CE16, Tmbim6, RT1-Cl, Atp6v1f, mt-Nd2,
Faim2, Gnb2, Ins1, Ubr5, Gstm5, Ngfr, Lep, LOC100233206, Dbp, Atp1b2, Capn1, Tf, Stmp1, Th, Glul, mt-Co3, Trappc3, Cuta, mt-Nd5, Tfrc, Rragb, Grina, Spint2, Fkbp2, RT1-A2,
Tubb2b, Rpl18, Slc8a2, Ddr1, Gatm, Pdyn, Nup107, Gpr176, Gdi1, Mbp, Dctn1, Cyb5r3, Actb, Fasn, Sirt2, Pmepa1, Ppt2, Ptp4a1, Eid1, Mafk, Pacs1, Dpp6, LOC100363434, Hbbl1, Prdx6,
Foxe3, Svop, Tmsb4x, Psap, Fabp6, Dnaaf9, Fth1, Nme2, Penk, Wbp4, Atp5f1b, Nkx2-5, Calr, Cd200, Apoe, Gsk3a, Cdc34, Cd63, Oxt, Tmsb10, Slc9a1, Litaf, mt-Co2, Ncaph2, Azi2,
Zfand6, Nnat, Tuba1a, LOC361942, mt-Atp6, Avp, Ddn, Pmch, Vim, Wasl, Csnk2b, Il1r2, Grm4, Tpt1, Ppp3ca, Arf1, Prkag1, Syn1, Rara, Dlk1, Or4c52, Syt5, Rcn2, Plp1, Chga,
Glud1, LOC501503, Hspb1, Mecr, Lgals3bp, Pde1b, Actg1, Ezr, Slc6a11, mt-Nd1, Alpl, Hbb-b1, Itgb1, Nat2, Cyfip2, Ptgir, Sult5a1, Rpl35, Fabp7, Nme1, Vamp1, Vdac1, Gad1, Galm, Ppp3r1,
Atp1a3, OLR1696

Study: GSE6433
